Silenced gene: SMNDC1
Species: Homo sapiens
Database: CM4AI KOLF21J CRISPRi Gene Perturbation Atlas, Harmonizome

Up-regulated genes (269):
MTMR11, LRRIQ3, CLEC18B, NCOA6, OTOP2, TENT5D, PIK3C3, TMEM144, SAMD14, MTHFD2L, PLAT, SREBF2, SCG2, PF4, TLR5, TMEM182, ADGRG1, TMEM114, SDR42E2, C22orf31, PSD4, NTF4, MDM2, SKP1, CARD18,
CRYBB3, CLTRN, OR6A2, CCDC33, TTC16, METTL14, CD226, AHR, PI15, USP29, LRRIQ4, BMX, TCEA1, EDAR, ARRDC2, CCR6, HK3, SOX7, LSM14A, CCK, CCDC60, ACP5, ISL2, WNT16, HBM,
SMIM7, MYBPC1, ABCC11, ABCA10, MAP3K19, HEATR5B, FKBP1C, TMPRSS11D, MAGEA4, NLRP10, UNC5C, TRPV2, FAM24B, FAM135A, SHC4, DUSP29, VTN, SCNN1D, AJM1, EXTL1, OR2A14, UPK1B, SCN3B, SYT5, C1orf232,
CFAP144, MROH9, CMTM1, TAS1R2, ECEL1, LAT, BTBD18, PLA2G4B, IL11RA, PEX5, TMEM150B, MYBPC3, ALDH8A1, S1PR5, CHADL, SPATA18, PDLIM7, DIXDC1, CDK20, GGN, TRHR, TTC22, DHH, NPIPA6, SLC4A3,
TTF1, REM2, SSBP2, C1orf146, ENPP3, TMEM255A, HOGA1, NLRP3, ZSCAN20, MRO, TMOD1, COL5A3, CA1, TSHZ1, DEFB131B, ACTA1, OTOA, ELAVL4, KLF9, SPINDOC, SERPINA5, CCDC27, SLC22A6, TNRC18, SLC6A4,
ACAN, VAX2, EDDM3A, CGB7, GSTT2, MNX1, FNDC7, GPR83, TINAGL1, ACSM1, COLEC11, DPPA3, SHOX, BTLA, TRIM68, GPD2, ACAP3, TNC, RABGAP1, KIAA0825, CEP19, CLEC4C, CD34, NOTUM, PCDHGA7,
WDR17, RAG1, CACNA2D4, SLAIN1, FAM186A, WDR5B, CC2D2B, TECTA, FLRT1, NPIPB8, MAPK7, MYLK, ZNF248, ARC, ZEB2, DDX19B, RORC, MEP1B, RUSF1, RFPL1, OR51I2, ILDR2, MPP4, CH25H, RAMP1,
PRR18, PLA2G5, TAS2R31, DMXL1, BCL2L15, THPO, MYOF, UNC45B, NR1H4, CRHR1, ECHDC3, MSANTD1, ZNF98, VSIG10L2, FRMPD2, ZNF582, IZUMO1, MDGA1, ESPNL, TMEM200C, PTPRH, PPP1R14C, NANOS3, DRC1, SPEF2,
HMX3, BOLL, SERPINE1, A1CF, ACP3, TMEM53, CNTNAP3, CEACAM16, NHLH1, PLIN4, APBB1IP, THTPA, MEIKIN, SACK1A, MARCHF6, PKP4, CDH26, MYZAP, MRPL27, COL16A1, TBXT, PTPN22, GJA9, SYNPO2L, BCAS1,
DNAJC5G, TTLL2, OXTR, MPPE1, MYL3, CCR3, ETV3L, KRT222, CXCR4, CLRN2, RHOF, CIMAP1D, PCDHB4, ALDH3B1, OR1R1, DACT1, TRPC4AP, PSPC1, NUTM2D, MOGAT3, SPATA31E1, BCO1, INO80B, TAS2R13, TNFRSF10B,
PDILT, ZSCAN22, ZFP36, TEX29, BTG4, ENPP6, B3GALT5, XIRP2, CFP, MCAM, RASGRF2, TMPRSS13, CD6, ONECUT1, MCCD1, PTGDR, BRINP2, FBXO41, SAMD10
